Set: BRD-K24515980_QL-XI-92_HEPG2_24_h_0.37_um
Species: Homo sapiens
Database: Harmonizome dataset LINCS L1000 CMAP Signatures of Differentially Expressed Genes for Small Molecules
Set type: small molecule perturbation
Association: gene-small molecule associations by differential expression of gene following small molecule perturbation
Measurement: gene expression by L1000 assay

Increased expression (46):
RGS1 CLEC2B SPATS2L EDNRB F3 CXCL8 S100P NIBAN1 CD74 PLCB1 ARHGDIB TSPAN13 AQP1 LXN AQP3 TIMP1 TIMP3 GEM F2R ADGRG6 TOMM34 STK10 CCR7 TNFRSF21 DKK1
CD9 F2RL1 MEIS2 UGCG SFN S100A2 VCL THBS1 ABCA1 CCN1 PHLDA1 ITGA6 TNC JAG1 KRT5 PTPRC CXCR4 DST LRRN3 GATA3 TGFBR2

Decreased expression (39):
1060P11.3, AMACR, ARID1A, ASS1, BPHL, C1S, CD79A, CEACAM5, CEBPA, CLDN3, CRABP1, FABP1, FDFT1, GLUL, GSE1, HMGCS1, HMOX1, IGFBP2, IGKV3-20, KIF5C, PAPSS2, POU2AF1, PROM1, RRM2, S100A12,
S100A7, S100A8, S100A9, SELENBP1, SLC4A4, SOCS1, SPOCK1, SULT1A1, TKT, TMEM97, TMSB15A, TOX3, WNT5A, ZMYM2
